# ZNF707

Organism: Homo sapiens
Source: CM4AI KOLF21J CRISPRi Gene Perturbation Atlas, Harmonizome

Up-regulated genes (232):
ABCD2 ACLY ACSL5 ACSL6 ACTR3C ADAD2 ADAT3 AGXT2 AKT1 ALPG ALX3 AMBP AMD1 AMIGO3 ANXA3 AR ART1 ASB10 ASIC3 ATP5MC1 ATXN2L B3GALT2 BIRC3 BLK BTNL8
C11orf91 C17orf113 C17orf114 C18orf63 C4orf17 C7 CAGE1 CALHM1 CARD16 CARD18 CCDC17 CCDC198 CCNYL1 CD28 CDC37L1 CELF3 CERKL CFAP299 CHRD CHRM4 CIMIP5 CLEC6A CSAG3 CTAGE4 CXCR5
CYP27B1 CYP2C19 CYP4Z1 DCT DDX4 DDX55 DEFB106B DIPK1C DLK1 DMBX1 DMP1 DMRTB1 DRD4 EBI3 EBLN1 ELL2 EPGN ESCO1 ESPNL ETV2 EXOC1L EXOG FAIM2 FAM162B FAM209A
FAM81B FGF21 FIMP1 FLACC1 FOXE3 GADL1 GFRA3 GFRAL GLP2R GLUL GML GNAT3 GNB2 GNGT2 GP2 GPS1 GRAMD1A GRAPL GSTA3 HAO2 HBA2 HEATR9 HEBP1 HLA-DOB HLF
HOMEZ HPR HSPB2 IL17D IL1RN IL2RA IL5RA INCA1 INSRR JRK KCNC2 KCNJ1 KCNJ9 KCNK16 KCNN4 KRTAP21-2 LAMB3 LBX2 LCN12 LGI1 LIX1 LORICRIN LRG1 LRRC39 LTB
LY6L MED29 MIA MKRN2 MMP3 MPC2 MPLKIP MROH2B MROH5 MT1A MYO1A MYOM3 MYOT NANOS3 NEU4 NFIL3 NLRC3 NOTUM NPR3 NR1I3 OC90 OR51B5 OR52E5 OSBPL7 OTOF
OTOP2 OTP PCDHB6 PDILT PECAM1 PENK PFKFB1 PFN4 PHB2 PLA2G10 PLA2G5 PLET1 POLR2D POTEF POU2AF1 PROCA1 PSTPIP1 PTGDR PTH1R PXT1 PYGO1 RHBDD3 RNASE10 RNF215 RNLS
RPS25 RSPH14 RSPH4A RSPO1 RTL5 RTL9 SDE2 SDR9C7 SEPTIN6 SERPINA10 SERPINE3 SGCA SGPP1 SLC15A5 SLC28A2 SLC6A7 SLC9A2 SLC9A3 SLITRK6 SLX4IP SMIM45 SMIM47 SNRPE SNX31 SPARCL1
SPEM1 SPMAP2 SPMIP9 TAB3 TAGLN TBC1D10C TBC1D2 TBC1D28 TCIM TGM6 THTPA TIMELESS TMC8 TMEM240 TMEM275 TMPPE TMPRSS11D TMPRSS6 TNFAIP3 TOR1AIP1 TRANK1 TTC24 UBE4B UGT1A8 UPK3B
VWF ZBTB16 ZDHHC11B ZNF324B ZNF415 ZNF628 ZNF831
